# Topotecan (hydrochloride)_LoVo

Organism: Homo sapiens
Source: Harmonizome dataset Tahoe Therapeutics Tahoe 100M Perturbation Atlas
Set type: drug perturbation
Association: gene-drug perturbation associations by differential expression of gene following drug perturbation
Measurement: gene expression by RNA-seq

Topotecan (hydrochloride) perturbation in LoVo cell line (Tahoe Therapeutics)

Increased expression (100):
MDM2, GPRC5A, PTPRR, ITGA2, RPS12, ITPRID2, FLNB, FOXO1, ABHD17C, KCNK1, PKP2, PRSS3, VCL, AKAP13, GCNT3, RNF145, ITGA6, CTNND1, DSPP, PPFIBP1, GOLGA4, RPL21, SLCO1B3, EIF4B, TMEM165,
PRAG1, PRELID2, UBE2H, SETD5, MYO1E, TNFRSF21, ZNF292, RPS17, TMEM45B, PDE8A, ETNK1, TBC1D8, RPS2, PNISR, PDE4D, UACA, PAG1, LRRFIP1, WWC1, SRRM2, PTBP3, AVL9, SERPINE2, ZFC3H1, SEPTIN10,
P3H2, SREK1, ARHGAP29, CALB1, JMJD1C, PLAC8, PLAUR, HSP90AB1, TNRC18, SH3RF1, FAT1, PTEN, CDK19, SPRED1, MYO6, FBXW7, PLEKHG1, PTPN12, RAD51B, CDC42SE2, FHL2, NKTR, ANXA11, DOCK5, ABHD2,
LMO7, MICAL2, PPP2R2A, ZFAND3, BCL2L1, CDC42BPA, TSC22D2, SNX9, RPL37A, DSG3, RPS7, EREG, TSPAN8, MED13L, RAP1B, TMF1, RNF19A, UBE3A, PELI1, LUC7L2, MYO1D, CAB39, IBTK, KMT2C, BAIAP2L1

Decreased expression (100):
- GAPDH (glyceraldehyde-3-phosphate dehydrogenase)
- RPLP1 (ribosomal protein lateral stalk subunit P1)
- TMSB10 (thymosin beta 10)
- HSPA5 (heat shock protein family A (Hsp70) member 5)
- RPLP0 (ribosomal protein lateral stalk subunit P0)
- LOC112694756 (uncharaterized LOC112694756)
- PKM (pyruvate kinase M1/2)
- PABPC1 (poly(A) binding protein cytoplasmic 1)
- ARIH1 (ariadne RBR E3 ubiquitin protein ligase 1)
- ACTG1 (actin gamma 1)
- HSPD1 (heat shock protein family D (Hsp60) member 1)
- CD55 (CD55 molecule (Cromer blood group))
- EEF2 (eukaryotic translation elongation factor 2)
- HNRNPA2B1 (heterogeneous nuclear ribonucleoprotein A2/B1)
- MSI2 (musashi RNA binding protein 2)
- ZC3HAV1 (zinc finger CCCH-type containing, antiviral 1)
- SLC7A11 (solute carrier family 7 member 11)
- RPL4 (ribosomal protein L4)
- INTS6 (integrator complex subunit 6)
- FUS (FUS DNA/RNA binding protein)
- NAP1L1 (nucleosome assembly protein 1 like 1)
- IARS1 (isoleucyl-tRNA synthetase 1)
- TAF1D (TATA-box binding protein associated factor, RNA polymerase I subunit D)
- RPL13A (ribosomal protein L13a)
- RPL35A (ribosomal protein L35a)
- GMDS (GDP-mannose 4,6-dehydratase)
- RIMKLB (ribosomal modification protein rimK like family member B)
- THSD4 (thrombospondin type 1 domain containing 4)
- HDLBP (high density lipoprotein binding protein)
- TC2N (tandem C2 domains, nuclear)
- RPL34 (ribosomal protein L34)
- IFRD1 (interferon related developmental regulator 1)
- DNAJA1 (DnaJ heat shock protein family (Hsp40) member A1)
- YBX1 (Y-box binding protein 1)
- ERO1A (endoplasmic reticulum oxidoreductase 1 alpha)
- SLC38A2 (solute carrier family 38 member 2)
- CANX (calnexin)
- PTMA (prothymosin alpha)
- HMGA1 (high mobility group AT-hook 1)
- RPL27A (ribosomal protein L27a)
- S100A10 (S100 calcium binding protein A10)
- ARF1 (ARF GTPase 1)
- PTPRG (protein tyrosine phosphatase receptor type G)
- LOC102724023 (glutamine amidotransferase class 1 domain containing 3B)
- LDHA (lactate dehydrogenase A)
- IRF1 (interferon regulatory factor 1)
- LRRC23 (leucine rich repeat containing 23)
- SLC12A2 (solute carrier family 12 member 2)
- JUN (Jun proto-oncogene, AP-1 transcription factor subunit)
- VDAC1 (voltage dependent anion channel 1)
- EZR (ezrin)
- SQSTM1 (sequestosome 1)
- SP100 (SP100 nuclear body protein)
- ANXA2 (annexin A2)
- BZW2 (basic leucine zipper and W2 domains 2)
- ZCCHC7 (zinc finger CCHC-type containing 7)
- SPINK13 (serine peptidase inhibitor Kazal type 13)
- OXSR1 (oxidative stress responsive kinase 1)
- HNRNPH1 (heterogeneous nuclear ribonucleoprotein H1)
- ZSWIM6 (zinc finger SWIM-type containing 6)
- GDF15 (growth differentiation factor 15)
- ATF4 (activating transcription factor 4)
- UGDH (UDP-glucose 6-dehydrogenase)
- TPT1 (tumor protein, translationally-controlled 1)
- GRB10 (growth factor receptor bound protein 10)
- TBCA (tubulin folding cofactor A)
- NPR2 (natriuretic peptide receptor 2)
- ENO1 (enolase 1)
- SCD (stearoyl-CoA desaturase)
- KLF5 (KLF transcription factor 5)
- RRBP1 (ribosome binding protein 1)
- SKP1 (S-phase kinase associated protein 1)
- MT2A (metallothionein 2A)
- NDRG1 (N-myc downstream regulated 1)
- MORF4L2 (mortality factor 4 like 2)
- RPL12 (ribosomal protein L12)
- RPS16 (ribosomal protein S16)
- POF1B (POF1B actin binding protein)
- NCOA7 (nuclear receptor coactivator 7)
- ATF3 (activating transcription factor 3)
- UBAP2 (ubiquitin associated protein 2)
- RPS24 (ribosomal protein S24)
- SLCO1B3-SLCO1B7 (SLCO1B3-SLCO1B7 readthrough)
- PPP1CC (protein phosphatase 1 catalytic subunit gamma)
- FTH1 (ferritin heavy chain 1)
- EIF1 (eukaryotic translation initiation factor 1)
- RPS14 (ribosomal protein S14)
- HNRNPC (heterogeneous nuclear ribonucleoprotein C)
- RPL28 (ribosomal protein L28)
- RPS5 (ribosomal protein S5)
- PGK1 (phosphoglycerate kinase 1)
- CATSPERB (catsper channel auxiliary subunit beta)
- RPS20 (ribosomal protein S20)
- SLC9A1 (solute carrier family 9 member A1)
- DDIT4 (DNA damage inducible transcript 4)
- ASNS (asparagine synthetase (glutamine-hydrolyzing))
- RNF213 (ring finger protein 213)
- KDM3A (lysine demethylase 3A)
- TFRC (transferrin receptor)
- PTPRB (protein tyrosine phosphatase receptor type B)
